# BRD-K25866212

Organism: Homo sapiens
Source: Harmonizome dataset LINCS L1000 CMAP Chemical Perturbation Consensus Signatures
Set type: small molecule perturbation
Association: gene-small molecule associations by differential expression of gene following small molecule perturbation
Measurement: gene expression by L1000 assay

Increased expression (78):
CCR1, CCL18, MPP1, HSD17B10, STAT5B, CHAT, ACP5, PCDH11X, TLR8, TMEM187, LYN, FCGRT, KCNK13, KCNV2, PLA2G7, SLC5A4, TREM1, OR7E24, FPR1, LGALS3, ZNF432, OPRM1, DKK2, OR6A2, LILRB2,
SIPA1L1, EIF3H, SLA, ZFAND3, CTSH, IL17RB, GALNT8, SUSD6, ARMCX5, CA1, MYF5, TDRKH, SEC61G, CCL7, BEAN1, OAZ3, VSIG4, CHN2, IL10RA, HOXD10, REEP5, MRPL16, GLB1L2, SLC6A20, CCL13,
CNKSR2, ZNF239, CLIC1, CSF2RA, GRM1, CNDP2, RNF17, FCGR2A, RAMP1, FPR2, MC2R, RAB20, NSUN7, PIK3R5, IGSF6, C5AR1, CMKLR1, ATP7B, MNDA, SMPDL3A, GK3, CLDN7, H4C7, ARRB2, ZNF287,
SPATA31F2P, NEB, CDH8

Decreased expression (88):
PLA2G4A, DNAJB6, GNAI1, TOPBP1, NR2F6, WASF3, THAP11, CSRP1, NPEPL1, BDKRB1, GDF5, DOCK10, PBX3, C7, MADCAM1, METRN, HOXA3, ARVCF, WFDC8, PPP1R12B, GDF2, NPPA, ID4, CPA4, PCDHB13,
GIPC1, ANGPT1, VRTN, GABRR2, LRP6, CD40LG, C3orf36, TMEM255A, AMHR2, POLR3D, TSPY1, CYP4F12, ENOSF1, CD2BP2, PCDHB12, GVINP1, JMJD6, IKZF4, GGTLC2, FABP4, TUBA8, TLE6, ABCA8, TCF15, DNAJB1,
MT2A, ZFHX2, VPS28, SPRR2B, ALPG, MRPL34, CCR7, LY6D, CTNNA2, BRD3, HYAL4, POLG, CACFD1, TCTN3, VGF, KCNQ1DN, CFD, C2orf72, ARR3, FLT3, CLCA2, FBXO42, OCEL1, KCTD15, IKBKE,
POLG2, UNC5C, RALB, CTAG2, TUBGCP4, PCDHB11, HSPA2, HMX1, TBX6, PLIN1, ACBD4, PNMA3, SLC15A1
